Set: GMEB1
Species: Homo sapiens
Database: Harmonizome dataset CM4AI KOLF21J CRISPRi Gene Perturbation Atlas
Description: glucocorticoid modulatory element binding protein 1. This gene encodes a member of KDWK gene family which associates with GMEB2 protein. The GMEB1-GMEB2 complex is essential for parvovirus DNA replication. Studies in rat for a similar gene suggest that this gene's role is to modulate the transactivation of the glucocorticoid receptor when it is bound to glucocorticoid response elements. Two alternative spliced transcript variants encoding different isoforms exist. [provided by RefSeq, Feb 2011] (NCBI Entrez Gene Database, 10691)
Set type: gene perturbation
Association: gene-gene perturbation associations by differential expression of gene A following perturbation of gene B
Measurement: gene expression by RNA-seq

Increased expression (238):
SLC22A10, GABRA6, ASPA, DIRAS3, SHCBP1L, GFI1, TNFRSF9, TDRD9, OR1L6, CD68, LRRIQ4, RSPO3, PAX8, SYCP2, SLCO1B3, FAM167A, NPPB, SPAM1, CELF3, SPINK6, PGAM4, CCRL2, UMOD, KRT72, B3GNT6,
NFE2, CD3E, TMEM52B, NEUROD2, ICAM2, ICAM4, LOXL4, ZNF648, IL17B, OXER1, FXYD3, CCDC87, DIO3, MYO1G, KLLN, HMX3, CRYAA, THEMIS, CYP4A22, SLC10A5, EPHB3, ARSH, CDCP2, GRXCR1, CIMIP2A,
OTOS, ST6GALNAC2, DUSP8, FMO2, PDC, TFF2, IQCF1, PAPOLB, LY6H, IMPG1, CCDC9B, JAML, SPATA31H1, SPEGNB, CPNE8-AS1, LOC128125822, LOC124903372, SRARP, SMIM35, SERTM2, MINDY4B, STPG3, UGT2B4, GATA3, DMBX1,
GOLGA7B, IL31RA, CCDC17, PCDHB12, PTPRQ, PRB4, OASL, PCDHA8, LIPJ, AWAT2, MYH13, GATA2, CLEC6A, LRRN4CL, GDF7, FMR1NB, PGLYRP3, SBSN, CCR9, MYOC, SLC45A2, OR2A25, IFITM10, CFAP47, DPRX,
ARR3, BTNL2, CYP2D6, CEBPE, CT55, ERICH4, MOBP, AQP9, ZNF132, ITGBL1, A3GALT2, ZNF366, GP1BB, SLC25A31, KLHL41, MKRN3, ASTL, SST, KIAA1210, RAB40AL, AMN, RGCC, PTPN20, LMOD3, PCDHGA2,
NT5C1A, HUS1B, LGALS12, APOC2, C16orf78, TRIM7, IGIP, TSPAN16, TSPAN19, SPNS3, AMER3, NR2E1, SSTR1, CHRM4, GCNT3, TMPRSS15, FCAR, HLA-DQB2, CFI, PARPBP, THBD, RTN4RL1, CD8A, BPIFC, CLEC18A,
TMEM150B, OR3A3, ZMYND15, GRAPL, PPY, PF4V1, TBC1D26, ZPLD1, ADAM18, SMN2, DOCK5, CFAP410, AGO4, SORBS1, PUF60, TUBA1B, ATP2B1, TPM2, VWA3A, UBE2F, SEMA6B, DYNC2LI1, C6orf52, EFHC2, PSMC3IP,
LRFN2, POLR2J2, ZNF660, FBXW11, DYNC1H1, ZNF346, UBAC1, RAP2C, SLX1B, FKBP6, SLC5A1, YPEL2, LRRC38, PLD3, TDP2, ADRA1A, KLRG1, LSM12, TTBK2, MCRS1, TSPAN4, SNTB1, HMGB2, SARS2, CGNL1,
DOK5, LSM4, LRRN3, ANKRD16, ZBTB7B, ALG12, ZNF74, RMP24, TMED1, RHCG, HGF, PLCD4, MFAP5, GREP1, RFFL, TRPM1, ZNF248, TESK2, RANGRF, CHIC2, SEC11A, SEZ6L2, SMIM38, NPAS2, WAPL,
TBC1D23, MAN2A1, EIF4EBP3, NOTCH2NLA, YWHAH, NBAS, ASB7, RABEPK, GSE1, GAS1, SULF2, ERCC4, DNAAF2

Decreased expression (123):
SPMAP2L, PSCA, CRYGN, GYS2, TLDC2, TPH1, FGF21, GH1, DDX4, PDCD1, FCN3, KCNIP3, CLEC11A, OR2AG2, LOC122526780, CFAP157, RTL5, GBP4, CDKN2A, BHLHA9, COX7A1, COL20A1, PDE6A, HPCAL4, SSUH2,
GDPD3, GPR61, RASL11B, LOC107986837, MSMP, AMH, CALR3, KLK4, IL19, EIF4E1B, SRD5A2, VMO1, SDHD, CLDN15, CRB2, BAIAP2L1, ZNF624, GBA1, SOX8, VPS37D, SLC4A2, H4C2, SERTM1, HERC1, NOL11,
FYTTD1, AHCYL2, NAP1L1, SCLT1, NCMAP, GPATCH3, PAWR, AKR1D1, TMEM132B, KCTD14, ALG5, RBBP7, WAC, RSU1, PRPF38A, QTMAN, BPNT2, DGKD, TMEM272, TMEM81, LPAR1, FAM107B, TIPIN, VCF2, ADAMTS4,
PDLIM5, ELF3, ABCB5, ERF, CENPM, ATG4A, PIGU, H2AJ, PPM1M, PRR36, MEAF6, UBE2O, NANOS3, RCAN2, ZBTB22, SSRP1, CASR, CDC123, PCDHA1, E2F1, GDPD4, PCDHA13, JAG2, TFPI, BTK,
RABL6, OXA1L, RNLS, NUTF2, DNAJC5, ERCC1, MOB1A, SDCBP, ATG4B, IFITM2, EFEMP2, GPR156, SPRY2, FAXDC2, SHFL, UCMA, FBXO21, TTYH2, C11orf24, ZNF444, KCNK1, ARHGAP17, SUMF2
